bethanechol-2975
Homo sapiens, Harmonizome dataset CMAP Signatures of Differentially Expressed Genes for Small Molecules

Set type: small molecule perturbation
Association: gene-small molecule associations by differential expression of gene following small molecule perturbation
Measurement: gene expression by microarray

Increased expression (100):
ADAM22, ADGRL3, AMDHD2, APLP2, ARHGAP33, BEST1, CACNB1, CAMSAP1, CCDC9, CCT8, CD1E, CDC14A, CDK13, CEP164, CFAP410, CFLAR, CHRNB2, CLCN4, CNOT4, CNOT9, CREM, CSNK1E, CUX1, CYLD, DGCR2,
DOCK6, DPEP2, ESR1, F12, FAM86C1P, FBXL6, FEZ1, FUBP1, GAD2, GFOD2, GNG3, GNL3L, GSTT1, HCFC1R1, HROB, HYAL1, KANK1, KHK, KLHL36, LAD1, LSM4, MAP3K1, MARCKS, MEFV, MIR22HG,
MPP3, MRPS12, MSR1, MYBPC3, MZF1, NCKIPSD, NR6A1, OAZ3, OSBPL10, PARVB, PCGF2, PCYT2, PDLIM2, PLCG1, PPIL2, PPP5C, PRELID3A, PRR7, PSMB1, PTPRN2, PYGB, RAD54B, RASGRP2, RBFOX2, REST,
RGS10, RPL13P5, RPS6KA4, RUNX1, SCARB1, SEMA6D, SFI1, SH2D4A, SHFL, SLC25A22, SLC38A12, SLC6A6, SMG7, SNCA, SPON1, TCF3, TCTA, TFDP3, TMEM63A, TSR3, TUBA4B, XYLB, ZNF177, ZNF668, ZNF783

Decreased expression (99):
SALL2, EPHA4, MAST3, PHACTR1, DUSP2, GEM, ZNF354A, H2AC11, SLC3A1, DHRS7B, XKR8, GSTM2, COL15A1, PRR14L, HOXA1, GPR19, ABHD18, ZNF665, KLF10, SHPK, HP, HS1BP3, NUS1P3, F8, FAM222B,
RCBTB2, KIAA0319L, ZNF862, TSLIG2, CLEC16A, STBD1, FOSB, MX2, ARID3B, DEAF1, PPM1H, CAPRIN2, ARMC6, FAM50B, KDM7A, USP18, BICRA, YY2, MAPK3, CHMP6, DHX57, SIPA1, CLN6, MED22, SLC41A3,
LINS1, ARHGAP11A, PEPD, PARP16, ZNF76, CLGN, MKS1, RNF126P1, BCL2L13, IFNA14, BCL2L2, ZNF226, ATP6V0E2, F3, TAS2R10, TMBIM1, MICALL2, EGR3, H2BC15, MILR1, RELB, JADE3, SUSD6, CDKN2D, H2AC14,
SENP7, LY96, MOCOS, LILRA6, IP6K1, GDAP1, CIAO3, NFKBIL1, LOC100127972, PMP22, RBM47, IFT56, MAP3K2, TLR8, TRNAU1AP, BCORL1, LPAR4, C11orf68, ABCB4, ZNF552, CA5BP1, MID1IP1, ZBTB3, INPP5F
